# Polycomb Ezh2 Gabaergic Cerebellum GSE80222 1

Organism: Mus musculus
Source: Enrichr library RNAseq Automatic GEO Signatures Mouse
Set type: genes differentially expressed between conditions of a GEO RNA-seq study

Up-regulated or higher (250):
Scx Plec Aff1 Grem2 Sp8 Mecom Raet1e Grhl3 Rflna Pnoc Clcf1 Podxl Shisa3 Lmo7 Dlk1 Hoxb5 Ston2 Hoxd9 Nr6a1 Nexn Foxc2 Itga5 Cdh1 Bmpr1b Slc10a4-ps
Hoxd3 Gng7 Lrp5 Mt2 Tmem163 Rnf207 Onecut2 Foxl2 Tshz1 Maf Sp9 Psat1 Fzd1 Tcf24 Tpm2 Lmx1b Gpr156 Hsd11b2 Crhr1 Hoxa9 Ripk4 Galnt10 Loxl2 Spint1 Vax2
Ptprn Rgs16 Npy1r Spag6 Bmi1 Dll3 Ddx43 Capn1 Hmx3 Pax8 Cdkn2b Vwa2 Hoxb2 Bmp7 Slc6a5 Stac2 Syndig1 Barhl2 Gm8203 Tenm3 Fignl2 Bcas1 5730596B20Rik Meis2 H2-D1
Prox1 Qprt Septin8 Foxa1 Grin2c Moxd1 Hoxa5 Hoxd10 Pitx2 C1qtnf1 Pde1b Pou4f1 Hoxb3 Ptgis Glis1 Shox2 Hoxc6 Rab11fip1 Rpp25 Adcyap1 Grm4 Rps6ka4 Zar1 Ltbp4 Fndc3c1
Commd3 Apol7e Ngfr Fgd5 Tmem176b Hoxb13 Foxg1 S1pr3 Hoxb8 Sp6 Hoxc9 Scube3 Hoxd8 Slc30a3 Crlf1 Tiam2 Tshz3 Sulf2 Kiz Rprml Epcam Fat3 Homer2 Chrna4 Cnih3
Hoxc5 Nab2 Mab21l2 Crtac1 Hoxd4 Crabp1 Eya4 Marveld1 Ccdc182 Flrt1 Vav2 Abcc4 Cdc50b Hoxc4 Lpl Trim71 Tbx15 Slc13a5 Pax2 Plagl1 Dusp9 Phlda3 Lamp5 Galnt9 Hoxc8
Ppl Hmx1 Tnfrsf1a Cldn3 Zc3hav1 Ccnd2 Hoxb6 Slit1 Foxd3 Zfp703 Plek2 Plekhh3 Hmx2 Map3k20 Mmp2 Wnk4 Epop Apcdd1 Twist1 Hand2 Kcp Neurod4 Hoxb9 Nkx2-3 Rsrc1
Vgll3 Cdkn2a Slc17a6 Pou4f2 H2-K1 Hoxb7 Pmaip1 Skap2 Parp12 Cds1 Hoxc13 Rasa4 Dmrt2 Barx1 Crb1 Sipa1l2 Gsn Alx1 Obscn Prkcd Palm3 Wscd2 Gpr153 Bag3 Gm28230
Rbm3-ps Sesn2 Klhl14 Pbdc1 Cmtm7 Serhl Ren1 Plcb3 Dpysl4 Esrp1 Shroom3 Cyp1b1 Zdbf2 Zfp503 Rab11b-ps2 L1td1 Sall1 Kank1 Slc10a4 Asic1 Fbln1 Hoxa4 Plcd1 Hoxa7 Spry1
Hoxb4 Rara AI464131 Tal1 Nrtn Hoxa3 Efhd2 Frmd4b Lhx2 Unc5b Tap1 Syt13 Nkx2-5 Pkp2 Mmd2 Hoxa10 Onecut1 Kif26a Rbfox1 Kcnip2 Myrf Cldn7 Lef1 Htatip2 Tbx5

Down-regulated or lower (250):
2310061I04Rik, 4921504E06Rik, 4921509O09Rik, 9330159F19Rik, Abcd4, Acvr2a, Adam1a, Adamts2, Adgrb3, Alg10, Amy1, Ankrd44, Ap3m2, Ap3s1, Arf5, Arhgap15, Arhgef33, Atf2, Atp10b, Atp1b1, Atp1b3, Atp2b1, Atp6v0b, B3glct, Bfsp2,
Blcap, Btg1, Cacng7, Cadm1, Carnmt1, Ccser2, Cdh24, Cdh9, Cdk19, Celf2, Chl1, Chmp2b, Chn2, Chrna3, Chrna5, Cldn34c1, Clvs2, Cnot6l, Cntn6, Cntnap4, Cntnap5a, Coch, Cplx2, Crlf2, Cry1,
Csrp2, Ctsk, Cyb561d2, Dab1, Dact1, Ddx3y, Dhrs3, Dhx57, Dnaja1, Dnajb14, Dpy19l1, Dync1i1, Ebf2, Edil3, Eif2s3y, Elmod2, Enox1, Epha4, Epha7, Esrrb, Ets2, Etv1, Ezh2, Fabp7, Fer,
Fgf3, Fndc4, Foxp1, Foxp2, Frmd6, Fstl5, Gap43, Gcnt2, Get1, Gfod1, Gm10509, Gm14681, Gm17916, Gm20482, Gm21092, Gm21292, Gm21769, Gm27029, Gm34091, Gm3411, Gm6900, Gm8038, Gm8113, Gpatch2l, Gpm6b,
Gpr21, Gucy1a1, Gucy2f, Has2, Hbb-bs, Hbb-bt, Hmgb1, Hnrnpa3, Hsph1, Hunk, Ibtk, Insyn1, Ipmk, Iqck, Itgb1bp2, Kcna4, Kcnj3, Kctd1, Kdm5d, Khdrbs2, Klhl5, Krt1, Krt71, Krt73, Lancl3,
Lbh, Lcorl, Lhx1, Limch1, Lix1l, Macir, Man2a1, Marchf1, Marchf2, Mb21d2, Medag, Megf9, Mfap3l, Mfsd8, Mgat4c, Mmgt1, Mylip, Mzt1, Naa60, Ndp, Ndufa5, Nectin1, Nectin3, Neto2, Nkain2,
Npy2r, Nrp2, Nt5c3, Ntrk3, Nudt11, Nus1, Nxpe3, Nxph4, Nyap2, Olig1, Olig2, Otof, Pafah1b1, Pcp4, Pdgfc, Pgap1, Pkdcc, Plekha5, Plin1, Plxdc2, Pnma8c, Pnpla6, Ppp2r2b, Prr35, Ptp4a1,
Pvalb, R3hdm1, Rab10, Rab33b, Rab35, Rbm11, Rbms1, Rgs4, Rgs6, Ric8b, Rnf146, Rnf182, Rora, RP23-220F20.2, RP24-560O24.2, Rpl9-ps7, Sh3rf1, Skor2, Slc1a6, Slc35a2, Slitrk6, Smarca2, Smim10l1, Sms, Snx11,
Sorcs1, Spg21, Spock3, Ssbp2, St3gal2, St8sia4, Susd4, Syt6, Tab3, Taf5, Tbc1d14, Tex10, Thra, Tigd3, Timp4, Tle1, Tmc3, Tmeff2, Tmem161b, Tmem255a, Tmem72, Tnr, Trib1, Trpc4, Trpc7,
Tsn, Tspan13, Tspan6, Ucma, Ugcg, Uty, Vamp2, Vash2, Vopp1, Wnt3, Xlr3a, Ypel1, Zbtb18, Zeb2, Zfp1008, Zfp141, Zfp458, Zfp57, Zfp605, Zfp607b, Zfp712, Zfp790, Zfp846, Zfp932, Zfp933

Study: GSE80222
